Organism: Mus musculus
Source: Enrichr library RNAseq Automatic GEO Signatures Mouse
Set type: genes differentially expressed between conditions of a GEO RNA-seq study

Up-regulated or higher (250):
A2m, Dcc, AC133095.1, AC140365.1, AC163611.1, AC168977.1, Adgre5, Adgrl3, AF067061, AF067063, Alyreffm13, Alyreffm14, Alyreffm15, Alyreffm16, Alyreffm17, Alyreffm2, Alyreffm3, Alyreffm4, Alyreffm5, Amd2, Ankrd22, Antxr1, Anxa2, Apol7b, Aqr,
Arg2, Arhgap8, Arsk, Atg13, Atp6-ps, Atp6v0c-ps2, Atp6v1e1, Atpsckmt, BC061212, BC080695, BC147527, Bnip3, C1d, Cacna1s, Cpb2, Ccng2, Ccser1, Cd209c, Cdc5lrt5, Cdc5lrt6, Cep57l1, Chrm3, Csrnp3, Ctf2, Cwc22,
Cwc22rt1, Cwc22rt2, Cwc22rt4, Cwc22rt5, Cwc22rt6, Cwc22rt7, Cyp2s1, Dcdc2c, Ddit4, Ddit4l, Ddr2, Dennd4c, Dhtkd1, Dhx33, Dock9, Dst, Dusp1, Echdc3, Eif1ad10, Eif1ad13, Eif1ad19, Eif1ad3, Eif1ad6, Eif1ad7, Eif1ad8,
Eif4a3l1, Eif4a3l2, Elof1, Epm2a, Ercc4, Etv3, Fabp3, Fam124a, Fbrs, Fbxo15, Fgf1, Flt4, Gabra1, Glrx, Glrx2, Gm10123, Gm10653, Gm11543, Gm11784, Gm12183, Gm12191, Gm12790, Gm13228, Gm14469, Gm15280,
Gm15387, Gm15455, GM15662, Gm16478, GM21293, Gm21542, Gm4332, Gm4782, Gm4971, Gm5117, Gm5537, Gm5576, Gm5641, Gm5699, Gm5837, Gm5939, Gm5989, Gm6189, Gm7104, Gm7957, Gm8038, Gm9343, Gpbp1l1, Hspa1a, Hspa1b,
Ift70b, Inpp4b, Jun, Lgals4, Limch1, Lmx1a, Lonp2, Lonrf3, Lrrn4, Map1b, Mbd5, Mcm9, Mgll, Micu1, Mid1, Msantd5f3, Msantd5f9, mt-Atp8, mt-Co2, mt-Nd4, Nat8f2, Nelfa, Neto2, Obox4-ps13, Obox4-ps14,
Obox4-ps19, Obox4-ps20, Obox4-ps21, Obox4-ps28, Obox4-ps33, Or2y7, Os9, P4ha1, P4ha2, Pclo, Pdgfrl, Pdzd2, Peds1, Pgam1-ps2, Pgcka1, Pglyrp1, Phaf1, Phf11a, Pmaip1, Pogz, Ppil4, Ppp1r15a, Pramel16, Pramel18, Pramel19,
Pramel31, Pramel36, Pramel49, Pramel50, Prex2, Prkch, Prkcq, Ptprg, R3hdm2, Rdh1, Rexo1, Ric3, Rimklb, Robo1, RP24-351P7.8, RP24-560O24.2, Rpia, Rpl31-ps8, Rps12, Rxra, Scamp1, Sdhaf3, Senp7, Serpinb8, Sh3kbp1,
Slc25a20, Sp110, Sp140l2, Spesp1, Spopfm1, Spopfm2, Spopfm3, Spty2d1, Spz1, Stk32c, Stox1, Tbc1d12, Tcstv1b, Tcstv2b, Tcstv2c, Tcstv5a, Tcstv6a, Tdpoz3, Tmem72, Tmem92, Tnfrsf22, Traf1, Trim75, Tsen2, Txnip,
Uap1, Uba52rt, Ubtfl1, Usp17la, Usp17lb, Usp17lc, Usp17ld, Usp17le, Usp9y, Uty, Vps39, Wnk1, Zc3h11a, Zfp352, Zfp516, Zfp560, Zfp809, Zmiz1, Zscan4a, Zscan4b, Zscan4c, Zscan4d, Zscan4e, Zscan4f, Zswim6

Down-regulated or lower (250):
2210418O10Rik, Acadm, Accsl, Actb, Adam23, Adarb2, Ahcy, Ak1, Alpl, Alyref, Ap2m1-ps, Hap1, Bdh1, C77370, Calm3, Cbx3-ps6, Ccdc107, Ccnd1, Ccne1, Chaf1b, Churc1, Clns1a, Clpp, Cltb, Cmah,
Ctbp2, Ctnnal1, Dapk1, Def6, Dhx16, Dis3, Dnmt3b, Dpy30, Dstn, Dynlt1b, Eif5a, Eif5al3-ps, Enox1, Erhrt-ps, Ets2, Etv1, F2r, Fam25a, Fbxo22, Fzd5, Gart, Gbx2, Gcsh, Gdf3, Gid8,
Glud1, Gm10156, Gm10182, Gm10356, GM11518, Gm12669, Gm13365, Gm13461, Gm14017, Gm14176, Gm14325, Gm14399, Gm15427, Gm15452, Gm15542, Gm20509, Gm21596, Gm3436, Gm3470, Gm3508, Gm35106, Gm4459, Gm4631, Gm5148, Gm5288,
Gm5575, Gm5776, Gm6039, Gm6123, Gm6158, Gm6750, Gm8797, Gm8935, Gm9794, Gm9892, Golm1, Gsta4, H1f1, H1f2, H1f3, H1f4, H1f5, H2-M5, H2ac10, H2ac13, H2ac15, H2ac18, H2ac19, H2ac20, H2ac23,
H2ac25, H2ac4, H2ac6, H2bc18, H2bc7, H2bc8, H3c13, H3c15, H3c2, H3c4, H3c8, H4c1, H4c14, H4c17, H4c2, H4c3, H4c4, H4c6, H4c8, Hdac1-ps, HIST1H2AP, Hmgb1, Hmgn1, Hnrnpl, Htra1,
Hunk, Hyal2, Ifitm2, Ino80e, Ipo11, Irak3, Itpk1, Kansl2-ps, Kat2b, Kbtbd11, Lamc2, Laptm5, Lin28a, Lsm3, Lsm4, Ly75, Manba, Mkrn1, Mmrn2, Mras, Mrpl39, Msh6, Msi2, Msto1, Mtcl3,
Myl12b, Mylpf, Myo1c, Myo1f, Ndufa5, Ndufv2, Nedd4, Nefl, Ngfr, Niban2, Nipsnap1, Nphs1, Nr3c1, Nt5e, Ntn1, Nucks1, Nudt3, Odc1, Palm3, Pcolce2, Pdgfa, Pfn1, Pgrmc1, Phb2, Pibf1,
Pip4k2b, Plcb4, Plekha3, Pola1, Polr3b, Ppa1, Pqbp1, Psmg1, Ptges, Ranbp1, Rfc5, Rigi, RP23-179K7.3, Rpl14-ps1, Rpl23a-ps3, Rpl29, Rpl3, Rpl30-ps9, Rpl35rt, Rpl37rt, Rpl5, Rplp0-ps1, Rps11-ps5, Rps13, Rps15a-ps5,
Rps2-ps6, Rps25-ps1, Rps3a1, Rps3a3, Rps6-ps4, Rpsa-ps10, Rtkn, Ruvbl1, Samm50, Sec61g, Sephs1, Septin9, She, Snf8, Socs2, Stmn1, Styxl2, Sumo3, Taf9, Tapbpl, Tcea3, Tenm3, Tfdp1, Tfrc, Tgm1,
Timcc, Tjp2, Tma7, Tns3, Tpm3, Trh, Trim2, Trim71, Ttn, Uba2, Uba52, Ubl3, Uchl3, Ung, Vim, Xaf1, Ybx1, Zbtb45, Zfp1009, Zfp141, Zfp365, Zfp488, Zfp534, Zfp980, Zfp986

Gene list: Mdux Dux4 Mervl Hervl GSE85627 1
Study: GSE85627
